Genes Down-Regulated In Expression In HSALR 20B Myotonic Dystrophy Mice Treated With ASO 190401 Vs Untreated HSALR 20B Mice GSE38962
Homo sapiens, Enrichr library HDSigDB Human 2021

Study: GSE38962
Set type: gene signatures collected for Huntington's disease research
Resource: https://www.hdinhd.org/

Genes (431):
ABAT, ACER3, ACOT9, ACTN2, ACTR1B, ADAMTSL5, AGBL4, AKAP1, ALAS1, AMHR2, ANGPT1, ANKAR, ANKRD2, ANKRD33B, APBB1, APC2, ARHGAP20, ARHGAP24, ARHGAP44, ARPP19, ARRDC4, ARSG, ASB12, ASB7, ASPH,
ATP1B4, AZIN1, B4GALT1, BACH2, BBC3, BCL2, BCOR, BEX4, BHLHE41, BIN1, CACNG1, CAMK1D, CAMK2D, CAPN13, CATSPER2, CBLL1, CBLL2, CCDC80, CCNDBP1, CCNE2, CCR8, CD177, CD276, CD81, CD93,
CDC42EP5, CDC42SE2, CEACAM16, CEACAM21, CILK1, CIPC, CITED4, CLDN23, CLIP1, CLSTN2, CNTNAP2, CNTNAP4, COL3A1, COL4A1, COL4A2, COL5A1, COL6A1, COL6A2, COPG1, CPD, CPNE2, CRIP3, CSTF3, CTNNA3, CUL7,
CXADR, CYP4F11, CYP4F12, CYP4F2, CYP4F3, DAB2, DEFB123, DENND5A, DFFB, DHRS1, DHX29, DICER1, DLGAP2, DLGAP4, DMRTC1, DMRTC1B, DNAI7, DNASE1L2, DNTTIP2, DOK5, DPP3, DSTN, DUSP11, DUSP3, ELMO2,
EPB41L5, EPS15, ERFE, ETHE1, EZH2, FAHD2A, FAHD2B, FAM171B, FAM53B, FARP1, FBL, FBP2, FBXL5, FBXW12, FGF6, FHL1, FKBP11, FRMD6, FRMD8, FRMD8P1, FYN, FZD5, GAS1, GAS2L2, GASK1B,
GCAT, GIMAP6, GJD4, GNAT1, GOLGA2, GOLGA3, GOSR2, GRAMD2B, GSK3B, GTF2A1, GUCY2C, GZMB, GZMH, H2AC21, H2AC4, H2AC7, H2AC8, H3C13, H3C14, H3C15, H3C2, HACD1, HAGH, HAVCR1, HCFC1R1,
HDGF, HELB, HIPK3, HNRNPUL1, HPRT1, HS2ST1, HSPA2, HSPB1, HSPB7, ICMT, INCA1, INPP5F, INPPL1, IQCF4P, IRF5, IRF6, ITGA5, ITGB2, ITPR2, JUN, KCNIP2, KCNK15, KCP, KIF1B, KLF5,
KLHL23, KLHL30, KLHL34, KLRC1, KLRC2, KLRC4, KRT6A, KRT6B, KRT6C, LAMC1, LAMC2, LANCL1, LARGE2, LHX5, LILRA1, LILRA2, LILRA3, LILRA4, LILRA6, LILRB1, LILRB2, LILRB5, LLGL2, LMCD1, LMNA,
LNX2, LRP11, LRRC42, LRRN1, LSG1, LZIC, MAP1B, MAP3K7CL, MBNL3, MC1R, MECOM, MEN1, METTL21C, MFGE8, MICAL3, MIDN, MKNK2, MKRN2, MLLT11, MLLT3, MORN2, MREG, MRPS34, MSI2, MTA3,
MUSTN1, MYH1, MYO1A, NAB1, NAPB, NECTIN3, NFATC2, NGFR, NID1, NR1D1, NRAP, NSMCE2, NT5C2, NT5C3A, NUDT21, NUDT5, NUP210, NUS1, NXN, OIT3, OLFM1, OR10G4, OR10G7, OR10G8, OR10G9,
OR2A14, OR2F1, OR2F2, OR4A5, OR4A8, OR4C15, OR6P1, OR8D4, OSBPL10, OTUB2, PABPC1, PABPC3, PACRG, PAH, PANK2, PANX1, PAQR9, PCDHB5, PCNX1, PCSK2, PDLIM2, PDLIM3, PDXDC1, PDXDC2P, PEMT,
PHLDA3, PHYKPL, PIGO, PIGW, PIH1D2, PKIG, PKLR, PKN2, PLEKHF2, PLXDC1, PLXNA2, POLA2, POLD4, POLR2C, POP7, POU4F1, PPARGC1B, PPP1R15A, PPP1R9A, PPP2R5C, PRKCI, PRKCZ, PRKG1, PRL, PRRC1,
PRRG4, PTHLH, PTPRD, PTPRE, PTTG1IP, PTX3, RAB11FIP5, RAB7B, RAMP3, RAN, RARS2, RBM11, RBM41, RBMS2, RETREG1, RFTN1, RFX3, RGCC, RMP64, RNF212, ROM1, RPL21, RPS6KA3, RRAS, RXFP3,
S100A4, SAMD4A, SART1, SAT1, SCTR, SCUBE2, SEMA3D, SERGEF, SERPINB6, SFXN3, SGPP2, SHBG, SHISA4, SLC16A6, SLC1A1, SLC39A12, SLC47A1, SLC47A2, SLCO4A1, SLFN11, SLFN13, SLURP1, SMC1B, SMTNL1, SMYD2,
SNN, SNX13, SOCS3, SORBS1, SPARC, SPAST, SPATC1, SPCS3, SPHK1, SPSB1, SPSB2, SPTBN2, SPTSSA, SRD5A3, SRY, SSBP2, ST3GAL5, ST6GALNAC4, ST8SIA2, STAR, STMND1, STRN4, SULT6B2P, SUPT6H, SVIL,
SYNCRIP, SYNE1, SYNPO2, TAAR2, TAL2, TAS1R1, TBC1D16, TBX5, TCEAL3, TCEAL5, TCEAL8, TCF12, TEKT1, TEX47, TFDP2, TFRC, TG, TGFB3, TINAG, TJAP1, TK1, TLR6, TMEM131L, TMEM203, TMEM37,
TMEM53, TMEM62, TNFRSF12A, TNFRSF1A, TPPP3, TRAF3, TRAM2, TRIT1, TSPOAP1, TTC7A, TTYH2, TUBA4A, TUBB6, TUBGCP5, UBE4B, UCK2, UGGT1, UVRAG, VAMP8, VIP, VKORC1, VKORC1L1, VLDLR, VPS45, VSX2,
WNT5A, XIRP1, ZDHHC4, ZNF106, ZNF641, ZNF704
